CPC006 CL34 6H-m-3m3fbs-80.0
Homo sapiens, Enrichr library LINCS L1000 Chem Pert

Set type: genes differentially expressed after treatment with a drug or compound
Resource: https://clue.io/

Up-regulated or higher (132):
DUSP7, TBX1, KRT10, LRRC14, BCL11A, LARP1, CHD2, FAM234B, CAND2, ARHGAP25, KIF20A, MIIP, IFNA2, GGCX, AZI2, TMPRSS3, CLN3, CD81, ETAA1, KCNC3, WWC2, RGS12, CRB1, CBLB, PNMA2,
NOX4, CD247, CENPN, ANGPT2, HIF3A, CXCR3, PDS5A, NUP214, ANKRD2, COTL1, IDH2, FPR3, CDKN1B, CD40, ZNHIT3, AKR1A1, ERGIC3, ACOT9, ATP2B3, CD3G, ERBB3, BNIP3L, ARID1A, CD4, TSSK2,
IGHA1, ZNF787, GRK4, CDK10, KCNJ5, KLHL25, BCAP29, IL13RA1, PTPRC, FOXJ3, C6orf62, AFF1, MEST, CTNS, CD55, CLN8, BABAM2, DHRS9, FEZ2, GAPDH, H4C1, AASS, DCAF11, CALU, TMEM258,
NVL, ESYT1, AP2S1, GPNMB, KLHL22, MYO1F, OGT, CCR1, DNAJC9, CDKN1C, BRAP, ENTPD6, ERG, ATG3, DYRK1B, KCNQ1, MARCKS, SYK, KAT6B, CDC42EP1, ANK2, ARHGEF6, BRD3OS, HESX1, CACNB1,
INHBE, AKAP13, IMPDH1, IFRD1, ATP9A, ZNF79, CHRD, BDNF, SOX4, CREB3L1, ATP6V0E1, CYP2J2, RAD51B, HFE, SPR, SLC35A1, HHLA1, ZNF33B, ARID4B, HEATR1, PPP6R1, CAND1, BMP8B, OTUB1, MTNR1B,
RPAIN, AKIRIN2-AS1, VIPAS39, JMJD6, CAPN10, BLOC1S1, GTSE1

Down-regulated or lower (149):
- ABCA5 (ATP binding cassette subfamily A member 5)
- ABHD17A (abhydrolase domain containing 17A, depalmitoylase)
- ACOT7 (acyl-CoA thioesterase 7)
- ACTB (actin beta)
- ACTL7A (actin like 7A)
- ADGRE5 (adhesion G protein-coupled receptor E5)
- AHNAK (AHNAK nucleoprotein)
- AK2 (adenylate kinase 2)
- ALDH9A1 (aldehyde dehydrogenase 9 family member A1)
- ALDOA (aldolase, fructose-bisphosphate A)
- ALMS1 (ALMS1 centrosome and basal body associated protein)
- ALX3 (ALX homeobox 3)
- ANKRA2 (ankyrin repeat family A member 2)
- ANKRD36BP2 (ankyrin repeat domain 36B pseudogene 2)
- APBA2 (amyloid beta precursor protein binding family A member 2)
- APEH (acylaminoacyl-peptide hydrolase)
- ARID4B (AT-rich interaction domain 4B)
- ARMH3 (armadillo like helical domain containing 3)
- ARPC2 (actin related protein 2/3 complex subunit 2)
- ATF5 (activating transcription factor 5)
- ATP1B1 (ATPase Na+/K+ transporting subunit beta 1)
- ATP2B1 (ATPase plasma membrane Ca2+ transporting 1)
- ATP2B3 (ATPase plasma membrane Ca2+ transporting 3)
- BATF (basic leucine zipper ATF-like transcription factor)
- BBIP1 (BBSome interacting protein 1)
- BCKDHB (branched chain keto acid dehydrogenase E1 subunit beta)
- BECN1 (beclin 1)
- BMP5 (bone morphogenetic protein 5)
- BNIP3 (BCL2 interacting protein 3)
- BTD (biotinidase)
- BZW1 (basic leucine zipper and W2 domains 1)
- CA12 (carbonic anhydrase 12)
- CA4 (carbonic anhydrase 4)
- CADM4 (cell adhesion molecule 4)
- CATSPERZ (catsper channel auxiliary subunit zeta)
- CBFA2T2 (CBFA2/RUNX1 partner transcriptional co-repressor 2)
- CBX8 (chromobox 8)
- CCDC40 (coiled-coil domain 40 molecular ruler complex subunit)
- CD47 (CD47 molecule)
- CD80 (CD80 molecule)
- CDC40 (cell division cycle 40)
- CDKN1C (cyclin dependent kinase inhibitor 1C)
- CDX4 (caudal type homeobox 4)
- CENPC (centromere protein C)
- CFLAR (CASP8 and FADD like apoptosis regulator)
- CHEK1 (checkpoint kinase 1)
- CHIC2 (cysteine rich hydrophobic domain 2)
- CHL1 (cell adhesion molecule L1 like)
- CHRNA5 (cholinergic receptor nicotinic alpha 5 subunit)
- CILP (cartilage intermediate layer protein)
- CLEC1B (C-type lectin domain family 1 member B)
- CNIH1 (cornichon family member 1)
- COL6A3 (collagen type VI alpha 3 chain)
- COPS7B (COP9 signalosome subunit 7B)
- COPS8 (COP9 signalosome subunit 8)
- CSRNP2 (cysteine and serine rich nuclear protein 2)
- CST6 (cystatin E/M)
- CTNNAL1 (catenin alpha like 1)
- CTNND1 (catenin delta 1)
- CTSD (cathepsin D)
- CTSE (cathepsin E)
- CYLD (CYLD lysine 63 deubiquitinase)
- DAG1 (dystroglycan 1)
- DDX5 (DEAD-box helicase 5)
- DHFR (dihydrofolate reductase)
- DHTKD1 (dehydrogenase E1 and transketolase domain containing 1)
- DKC1 (dyskerin pseudouridine synthase 1)
- DLGAP4 (DLG associated protein 4)
- DOK1 (docking protein 1)
- DOK4 (docking protein 4)
- DSG2 (desmoglein 2)
- DYNLT3 (dynein light chain Tctex-type 3)
- EDA2R (ectodysplasin A2 receptor)
- EGFL6 (EGF like domain multiple 6)
- EIF3H (eukaryotic translation initiation factor 3 subunit H)
- ELAVL1 (ELAV like RNA binding protein 1)
- EML3 (EMAP like 3)
- ENOPH1 (enolase-phosphatase 1)
- ENPP1 (ectonucleotide pyrophosphatase/phosphodiesterase 1)
- ESRRA (estrogen related receptor alpha)
- EXOSC5 (exosome component 5)
- EXTL1 (exostosin like glycosyltransferase 1)
- FAM184A (family with sequence similarity 184 member A)
- FASTKD5 (FASTK mitochondrial RNA regulator 5)
- FBLN2 (fibulin 2)
- FKBP14 (FKBP prolyl isomerase 14)
- FOXM1 (forkhead box M1)
- FXYD3 (FXYD domain containing ion transport regulator 3)
- FXYD7 (FXYD domain containing ion transport regulator 7)
- GATA1 (GATA binding protein 1)
- GFRA3 (GDNF family receptor alpha 3)
- GLS (glutaminase)
- GMNN (geminin DNA replication inhibitor)
- GPR65 (G protein-coupled receptor 65)
- GRB10 (growth factor receptor bound protein 10)
- GRIN1 (glutamate ionotropic receptor NMDA type subunit 1)
- GRK3 (G protein-coupled receptor kinase 3)
- GRM8 (glutamate metabotropic receptor 8)
- HBB (hemoglobin subunit beta)
- HDAC6 (histone deacetylase 6)
- HFE (homeostatic iron regulator)
- HOXD10 (homeobox D10)
- IARS2 (isoleucyl-tRNA synthetase 2, mitochondrial)
- IDUA (alpha-L-iduronidase)
- IGHM (immunoglobulin heavy constant mu)
- ITGA8 (integrin subunit alpha 8)
- ITSN1 (intersectin 1)
- KLHL21 (kelch like family member 21)
- LDAH (lipid droplet associated hydrolase)
- LHX2 (LIM homeobox 2)
- MAPK13 (mitogen-activated protein kinase 13)
- MICALL1 (MICAL like 1)
- MISP (mitotic spindle positioning)
- MPZL1 (myelin protein zero like 1)
- MYBL2 (MYB proto-oncogene like 2)
- NALF2 (NALCN channel auxiliary factor 2)
- NAXD (NAD(P)HX dehydratase)
- NPRL3 (NPR3 like, GATOR1 complex subunit)
- NRIP1 (nuclear receptor interacting protein 1)
- NRXN2 (neurexin 2)
- NUP88 (nucleoporin 88)
- PIK3R3 (phosphoinositide-3-kinase regulatory subunit 3)
- PIN1 (peptidylprolyl cis/trans isomerase, NIMA-interacting 1)
- PKLR (pyruvate kinase L/R)
- PLXNA1 (plexin A1)
- PRKACA (protein kinase cAMP-activated catalytic subunit alpha)
- PRX (periaxin)
- PSG3 (pregnancy specific beta-1-glycoprotein 3)
- RB1 (RB transcriptional corepressor 1)
- RFC2 (replication factor C subunit 2)
- RPL18 (ribosomal protein L18)
- RREB1 (ras responsive element binding protein 1)
- SGCB (sarcoglycan beta)
- SLC25A13 (solute carrier family 25 member 13)
- SOS2 (SOS Ras/Rho guanine nucleotide exchange factor 2)
- SOX11 (SRY-box transcription factor 11)
- SPDL1 (spindle apparatus coiled-coil protein 1)
- STX4 (syntaxin 4)
- SYNRG (synergin gamma)
- TES (testin LIM domain protein)
- TIMM9 (translocase of inner mitochondrial membrane 9)
- TLE1 (TLE family member 1, transcriptional corepressor)
- TRAM2 (translocation associated membrane protein 2)
- TXNRD1 (thioredoxin reductase 1)
- VPS51 (VPS51 subunit of GARP complex)
- WASF3 (WASP family member 3)
- WASHC3 (WASH complex subunit 3)
- YRDC (yrdC N6-threonylcarbamoyltransferase domain containing)
- ZNF329 (zinc finger protein 329)
